Organism: Homo sapiens
Source: Harmonizome dataset LINCS L1000 CMAP Signatures of Differentially Expressed Genes for Small Molecules
Set type: small molecule perturbation
Association: gene-small molecule associations by differential expression of gene following small molecule perturbation
Measurement: gene expression by L1000 assay

Increased expression (64):
- NEFH (neurofilament heavy chain)
- XIST (X inactive specific transcript)
- COLEC12 (collectin subfamily member 12)
- MT1H (metallothionein 1H)
- CAV1 (caveolin 1)
- ARHGAP6 (Rho GTPase activating protein 6)
- INAVA (innate immunity activator)
- GBP2 (guanylate binding protein 2)
- DHRS2 (dehydrogenase/reductase 2)
- SFTPA2 (surfactant protein A2)
- DDX42 (DEAD-box helicase 42)
- CCN2 (cellular communication network factor 2)
- SMAD3 (SMAD family member 3)
- THBS1 (thrombospondin 1)
- AURKA (aurora kinase A)
- SELENOP (selenoprotein P)
- TPBG (trophoblast glycoprotein)
- RUBCNL (rubicon like autophagy enhancer)
- FSTL1 (follistatin like 1)
- GBP1 (guanylate binding protein 1)
- LPAR6 (lysophosphatidic acid receptor 6)
- 1060P11.3
- JMJD6 (jumonji domain containing 6, arginine demethylase and lysine hydroxylase)
- FN1 (fibronectin 1)
- TWIST1 (twist family bHLH transcription factor 1)
- CPE (carboxypeptidase E)
- CCL2 (C-C motif chemokine ligand 2)
- MT1E (metallothionein 1E)
- MCUR1 (mitochondrial calcium uniporter regulator 1)
- ADM (adrenomedullin)
- CDC20 (cell division cycle 20)
- PXDN (peroxidasin)
- CEMIP (cell migration inducing hyaluronidase 1)
- CRISPLD2 (cysteine rich secretory protein LCCL domain containing 2)
- TFF1 (trefoil factor 1)
- CSGALNACT1 (chondroitin sulfate N-acetylgalactosaminyltransferase 1)
- GNAS (GNAS complex locus)
- NPTX2 (neuronal pentraxin 2)
- SQOR (sulfide quinone oxidoreductase)
- ANXA3 (annexin A3)
- CXCL11 (C-X-C motif chemokine ligand 11)
- ADGRG2 (adhesion G protein-coupled receptor G2)
- TUBB2A (tubulin beta 2A class IIa)
- GLIPR1 (GLI pathogenesis related 1)
- CHN1 (chimerin 1)
- PFKP (phosphofructokinase, platelet)
- VCL (vinculin)
- PLA2G2A (phospholipase A2 group IIA)
- CYP26B1 (cytochrome P450 family 26 subfamily B member 1)
- PLK1 (polo like kinase 1)
- MT1F (metallothionein 1F)
- GHR (growth hormone receptor)
- PLIN2 (perilipin 2)
- LMO3 (LIM domain only 3)
- CD55 (CD55 molecule (Cromer blood group))
- TUBA4A (tubulin alpha 4a)
- MT1HL1 (metallothionein 1H like 1)
- MAPKAPK2 (MAPK activated protein kinase 2)
- CCN1 (cellular communication network factor 1)
- NTS (neurotensin)
- TENT4A (terminal nucleotidyltransferase 4A)
- ITPR3 (inositol 1,4,5-trisphosphate receptor type 3)
- TUBB6 (tubulin beta 6 class V)
- SFTPB (surfactant protein B)

Decreased expression (32):
- ADH5 (alcohol dehydrogenase 5 (class III), chi polypeptide)
- ALDH6A1 (aldehyde dehydrogenase 6 family member A1)
- ANXA4 (annexin A4)
- APOC2 (apolipoprotein C2)
- ATP6V1A (ATPase H+ transporting V1 subunit A)
- BASP1 (brain abundant membrane attached signal protein 1)
- BDH2 (3-hydroxybutyrate dehydrogenase 2)
- CLU (clusterin)
- CREM (cAMP responsive element modulator)
- CRIP1 (cysteine rich protein 1)
- DDX3Y (DEAD-box helicase 3 Y-linked)
- DEFB1 (defensin beta 1)
- EIF1AY (eukaryotic translation initiation factor 1A Y-linked)
- ERBB3 (erb-b2 receptor tyrosine kinase 3)
- FIS1 (fission, mitochondrial 1)
- FXYD3 (FXYD domain containing ion transport regulator 3)
- GABRP (gamma-aminobutyric acid type A receptor subunit pi)
- GSTM3 (glutathione S-transferase mu 3)
- H2BC12 (H2B clustered histone 12)
- KDM5D (lysine demethylase 5D)
- KRT6B (keratin 6B)
- NDRG2 (NDRG family member 2)
- PIK3R1 (phosphoinositide-3-kinase regulatory subunit 1)
- RPS4Y1 (ribosomal protein S4 Y-linked 1)
- S100A9 (S100 calcium binding protein A9)
- SFRP1 (secreted frizzled related protein 1)
- SPP1 (secreted phosphoprotein 1)
- TFAP2A (transcription factor AP-2 alpha)
- TXNIP (thioredoxin interacting protein)
- VLDLR (very low density lipoprotein receptor)
- VTCN1 (V-set domain containing T cell activation inhibitor 1)
- XBP1 (X-box binding protein 1)

Gene set: BRD-K90382497_GW-843682X_SKBR3_24_h_1.11_um
